Organism: Homo sapiens
Source: Harmonizome dataset LINCS L1000 CMAP Signatures of Differentially Expressed Genes for Small Molecules
Set type: small molecule perturbation
Association: gene-small molecule associations by differential expression of gene following small molecule perturbation
Measurement: gene expression by L1000 assay

Increased expression (261):
CYP4B1 GREM1 PTEN KDM5A GALC PBX1 ASPN MUM1 ABCA1 NOX4 LIMS1 SULF1 CDK19 MTSS1 SLC25A14 EFEMP1 LOC100272216 SLC38A2 NEBL SFRP4 ATP5MC2 GNB5 ANKRD36B COL3A1 HOXC6
APOD HEY1 MTUS1 ITPR2 AEBP1 TXNIP HES1 RTN2 RPL22 FOXN3 MYO6 MZT2A MTA1 SPSB3 MPST ATP9A MFAP2 CPT1A ADGRG6 PLXND1 YBX3 COL1A1 KLHDC2 P4HTM WDR19
XIST S100P IRS2 TNNT1 CDK5RAP3 CDC45 SOX4 HBP1 RGS5 SYT1 GCH1 CDKN1A TCF7L2 CRISP3 ADIPOQ COL5A2 LINC00342 SRPX2 UBR7 FAP GAB2 FKBP5 CYTH1 FLRT2 NAV2
ARMCX1 CDK17 TRIM22 PSIP1 GPNMB PIH1D1 ZFPM2 PSD3 SNCA CAMK2N1 TSPAN8 TTC3 ACACB SRPX GADD45B MPDZ C14orf132 MARCKSL1 TSPAN6 BEX1 TNFSF10 ITGB4 TFF1 FXR1 MMP11
MAP2K5 CTSK HOXA5 NOP53 CEACAM6 DLG5 CADPS2 RASA1 MEG3 ANO1 INSM1 HSD17B11 OSBPL9 TRIM2 SLC25A6 LMO2 CALHM2 PERP SPINK1 JUP PSPH ITGBL1 ALDH1A1 TLE2 CYP1B1
F2R SERPINF1 CCNB2 AKAP9 AKT3 RGS16 TPP1 CEACAM5 PDLIM5 SWAP70 HS3ST1 NFIB RAB40B CXADR TRIP6 SGK1 LDB2 DDB2 LAMP5 GSN NVL HNMT 1060P11.3 IRS1 CD55
ADCY1 BAZ2B CLEC2B WDTC1 ACTG2 LIG1 GSDMB WDR13 AGR2 EVL PLPP2 GDI1 MAN2A1 TCEA2 AKAP8 RABGAP1L HMGB3 TBC1D2B WEE1 EIF4B INHBA CA11 ABLIM1 FABP4 COL10A1
ACTA2 TCN1 CD99 MICB JOSD1 MEIS2 PLSCR3 DUSP6 PLN HNRNPL JAG1 STK38L THBS4 CD40 COL21A1 PLSCR4 MAFB TSPYL4 ADGRF5 VAT1 NUAK1 CHI3L1 CTDSPL ADAM10 EDNRA
MAP4K4 INSR KRT19 BGN GABRP ZNF83 GUSB CAMLG SHC1 HECA IQGAP1 TGIF1 PNKP CAMKK2 NFE2L2 OGT TFPI HEBP1 TMSB15A RAB13 CPS1 NELL2 ANK3 ABCA8 GULP1
EDN1 ECHDC2 RGS4 HAUS4 FOXO4 ANXA1 CDKN2C GARRE1 YPEL1 RPS27L SLC24A3 AMIGO2 GATA3 EGR1 SYNE2 POSTN GDF15 IGL DEPP1 LGALS8 HSD17B2 CTTN RALGDS SLC35E2B STON1
HDAC6 PIGB SLC5A6 ISYNA1 CES1 SAT1 FRYL LAMA4 CSTA PLAAT3 RPS6KA5

Decreased expression (353):
ABAT, ABCG2, ACAT2, ACKR1, ADAMTS1, ADGRG1, ADI1, ADIRF, ADM, AIMP2, AK4, ALDH18A1, ALDOC, ALOX5, ALOX5AP, AMMECR1, ANGPT1, ANK2, ANPEP, ANXA7, ASNS, ASS1, ATF5, ATP1B1, ATP2B4,
ATP6V0E2, AURKA, AUTS2, BAG2, BAG3, BASP1, BCAT1, BCHE, BCL2A1, BHLHE40, BHLHE41, BHMT2, BID, BLCAP, BNIP3, BPHL, C3, C7, CA12, CADM1, CAP2, CAPN6, CASP8, CAV1, CAVIN1,
CCDC86, CCL2, CCND2, CCT2, CD14, CD163, CD24, CD36, CD47, CD58, CD59, CDC42EP3, CDH1, CDH6, CFD, CHORDC1, CHSY1, CKAP4, CLIC5, CLU, COL6A1, COL6A2, COL9A3, COX11, COXFA4L2,
CP, CPB1, CPE, CRYAB, CTSB, CTSC, CTSZ, CX3CR1, CXCL1, CXCL10, CXCL12, CXCL14, CXCL5, CXCL6, CXCL8, CXCL9, CYB5A, CYCS, CYP51A1, DBI, DCN, DCXR, DDIT4, DEGS1, DENND1B,
DHCR24, DHCR7, DLD, DLEU1, DMTF1, DNAJB1, DNAJB6, ECM1, EGLN1, EGLN3, EIF5, ELF5, ELOVL6, ENO1, EPHX1, ESR1, FABP5, FABP7, FADS1, FADS2, FAH, FAM162A, FHL1, FKBP14, FOLR1,
FOSL1, FOXF1, FXYD6, G3BP1, GALNT14, GALNT2, GALNT7, GEM, GGH, GLDC, GPC3, GPI, GPX3, GRB10, GSTM3, GUCY1B1, GYG1, HAPLN1, HIGD1A, HILPDA, HK1, HK2, HMGCS1, HMOX1, HPRT1,
HSPA5, HSPB8, ICAM1, IGFBP2, IGFBP3, IGFBP4, IGFBP5, IGFBP6, IGKC, IL1R1, IL32, IL6ST, INSIG1, ITM2A, JCHAIN, JMJD6, JUN, KAZN, KCNJ15, KCNJ16, KIAA0485, KIT, KLF4, KLK11, KRT10,
KRT14, KRT23, KRT5, L1CAM, LAPTM4B, LCN2, LGALS3BP, LMNA, LMO4, LOC100505650, LOX, LOXL1, LPIN1, LRIG1, LRRC59, LSS, LTF, LUM, MAGEA3, MAGEA6, MAL, MAN1A1, MAOB, MAP2K3, MAP7,
MATN2, ME1, MIR22HG, MMP12, MMP7, MOCS2, MRPL57, MSMB, MSMO1, NAT1, NEFH, NFIL3, NFKBIA, NPR3, NRCAM, NRG1, NRN1, NTRK2, OAT, ODC1, OXSR1, P4HA1, P4HA2, PALLD, PAX8,
PCOLCE2, PCP4, PDGFRA, PDIA3, PDZK1, PDZK1IP1, PEA15, PEG10, PEX3, PFKP, PFN2, PGAM1, PGK1, PGM1, PHLDA1, PHLDA2, PI3, PIK3R1, PKM, PLA2G2A, PLAT, PLIN2, PLOD2, PLPP3, PLTP,
PNP, PON2, POP4, PPIC, PPIF, PPP1R2, PPP1R3C, PRDX4, PRKCA, PRPF4, PRPS1, PRSS2, PSAT1, PSMD12, PSMG1, PTGDS, PTN, PTP4A1, PTX3, PUF60, PXMP2, QPRT, RCAN1, RDH11, RET,
RHOBTB3, RIOX2, RRAGD, RRBP1, RRP12, RRS1, S100A11, S100A12, S100A2, S100A7, S100A8, S100A9, SC5D, SCARB1, SCD, SCGB1D2, SCGB2A1, SCGB2A2, SCRG1, SCUBE2, SDC2, SERPINA3, SERPINE2, SLC16A3, SLC2A1,
SLC2A5, SLC2A6, SLC7A5, SLPI, SNX11, SORD, SPAG4, SPARC, SPRR1A, SPRR1B, SQLE, SRGN, SRPRB, SST, STC1, STC2, STEAP1, TAGLN2, TARBP1, TCTN1, TENT5C, TFRC, TGFBR3, THY1, TIMM8B,
TIMP3, TMED10, TMEM100, TMEM45A, TMEM47, TNC, TNFAIP2, TNFAIP3, TNFRSF12A, TOMM34, TOX3, TPSAB1, TPSB2, TRAPPC3, TRIM29, TTC39A, TUBB2A, UCHL3, UPP1, UXS1, VSIG4, WFDC2, WNT5A, YARS1, ZIC1,
ZMYM2, ZNF589, ZW10

Gene list: BRD-K02708799_GSK-1059615_HA1E_24_h_1.11_um
